Organism: Homo sapiens
Source: Harmonizome dataset Tahoe Therapeutics Tahoe 100M Perturbation Atlas
Set type: drug perturbation
Association: gene-drug perturbation associations by differential expression of gene following drug perturbation
Measurement: gene expression by RNA-seq

Increased expression (100):
IGFBP3, HSP90B1, ERRFI1, NRXN3, STC1, PSD3, GBE1, ELL2, HSPA5, ZSWIM6, SEMA5A, GOLGB1, COG5, FNIP1, TENT5A, CD44, ITGA2, TTC3, EFNA5, CANX, RUNX1, DLG1, RABGEF1, TGFBI, SEC24A,
RAI14, EGFR, HSP90AA1, GLIS3, FAM13A, MEF2A, TIMP3, ERO1A, LIMS1, KCNMA1, ASPH, BDP1, AKAP12, MBD5, AP3B1, VEGFA, MTHFD2, MYH9, SUCO, CLINT1, EXT1, ESYT2, PLOD2, ATP2B1, KYNU,
SETBP1, RICTOR, AKAP9, JARID2, SP100, HYCC1, HMGA2, EPAS1, ETS1, MORF4L2, TENT2, INTS6, MMAB, ITPR1, CDH13, ZNF133, NCOA3, CA12, LAMB1, PTPN14, PRELID2, UBE2D3, HLA-B, CADM1, SOX5,
MAP1B, ANKIB1, PLEKHA5, VCL, HNRNPA2B1, CSNK1A1, SND1, ZBTB20, BNIP3, SF3B1, TNKS, HLA-A, RAB31, BLTP1, WASL, TPI1, EIF1, NPM1, TRIP12, PTGES2, ZMIZ1, LRRFIP1, PTGS2, IL6, LOXL2

Decreased expression (100):
TMSB10, VIM, COL1A2, ZC3HAV1, COL6A3, POTEF, SPARC, COL1A1, UBC, ENO1, SPAG9, ITGA3, MT2A, FN1, GRB10, TXNIP, P4HB, CCNI, GANAB, ACTG1, PDIA3, B4GALT5, HS2ST1, MT1X, AHNAK,
PTMA, ARID4B, RSAD2, THOC2, WSB1, SRPK2, TFPI, ATRX, PHLDA1, RERE, EEF2, SEPTIN7, POLR2A, RTN4, LDHA, ZNF207, FLNB, COL4A2, ZNF292, PAPSS2, H3-3B, RPL37A, SMAD3, P4HA2, AFAP1,
S100A9, SPRED2, LOX, RIGI, SERPINE1, FEZ2, AKT3, GNAQ, NAV2, RAB8B, IFIT2, PPFIBP1, NUCKS1, LONP2, WDFY2, SMURF1, PLCB4, COL5A2, RPS13, RPL23, MAP4K4, TCF25, ITGA5, ANXA5, RUNX2,
KMT2E, LRPPRC, FNDC3B, AFDN, SOS2, ITM2B, ABI1, RPLP1, PCYOX1, ZNF609, RPS11, MAP4K5, GRN, SREK1, TNS3, SCARB2, DDX5, LMNA, F3, CSDE1, FAM20C, HMGB2, UGCG, IARS1, SERINC3

Set: MK-3903_SW 1088
MK-3903 perturbation in SW 1088 cell line (Tahoe Therapeutics)
